# CPC012 HT29 6H-BRD-K63954456-10.0

Organism: Homo sapiens
Source: Enrichr library LINCS L1000 Chem Pert
Set type: genes differentially expressed after treatment with a drug or compound
Resource: https://clue.io/

Up-regulated or higher (20):
- ABI2 (abl interactor 2)
- AKAP13 (A-kinase anchoring protein 13)
- ASGR2 (asialoglycoprotein receptor 2)
- ASH1L (ASH1 like histone lysine methyltransferase)
- BRCA2 (BRCA2 DNA repair associated)
- BTBD7 (BTB domain containing 7)
- C6orf62 (chromosome 6 open reading frame 62)
- CDK10 (cyclin dependent kinase 10)
- CENPN (centromere protein N)
- CRB1 (crumbs cell polarity complex component 1)
- CYP3A43 (cytochrome P450 family 3 subfamily A member 43)
- DSN1 (DSN1 component of MIS12 kinetochore complex)
- ECEL1 (endothelin converting enzyme like 1)
- KIAA0753 (KIAA0753)
- KRT31 (keratin 31)
- MEIS3P1 (Meis homeobox 3 pseudogene 1)
- MTMR7 (myotubularin related protein 7)
- NBR1 (NBR1 autophagy cargo receptor)
- NRTN (neurturin)
- SORBS1 (sorbin and SH3 domain containing 1)

Down-regulated or lower (8):
- LOX (lysyl oxidase)
- CCL4 (C-C motif chemokine ligand 4)
- CASP1 (caspase 1)
- ADD3 (adducin 3)
- NALF2 (NALCN channel auxiliary factor 2)
- NTRK2 (neurotrophic receptor tyrosine kinase 2)
- DOCK6 (dedicator of cytokinesis 6)
- GAR1 (GAR1 ribonucleoprotein)
